# Naproxen_NCI-H2347

Organism: Homo sapiens
Source: Harmonizome dataset Tahoe Therapeutics Tahoe 100M Perturbation Atlas
Set type: drug perturbation
Association: gene-drug perturbation associations by differential expression of gene following drug perturbation
Measurement: gene expression by RNA-seq

Naproxen perturbation in NCI-H2347 cell line (Tahoe Therapeutics)

Increased expression (100):
- HSP90AB1 (heat shock protein 90 alpha family class B member 1)
- UBC (ubiquitin C)
- HSP90B1 (heat shock protein 90 beta family member 1)
- NPM1 (nucleophosmin 1)
- ENO1 (enolase 1)
- PTMA (prothymosin alpha)
- HMGB2 (high mobility group box 2)
- GRB10 (growth factor receptor bound protein 10)
- DSPP (dentin sialophosphoprotein)
- HSPA8 (heat shock protein family A (Hsp70) member 8)
- EEF2 (eukaryotic translation elongation factor 2)
- CTNNB1 (catenin beta 1)
- MYH9 (myosin heavy chain 9)
- FAM13A (family with sequence similarity 13 member A)
- TOP2A (DNA topoisomerase II alpha)
- CALR (calreticulin)
- HSP90AA1 (heat shock protein 90 alpha family class A member 1)
- SLC2A3 (solute carrier family 2 member 3)
- G0S2 (G0/G1 switch 2)
- NDRG1 (N-myc downstream regulated 1)
- PCBP2 (poly(rC) binding protein 2)
- ASPH (aspartate beta-hydroxylase)
- TPM3 (tropomyosin 3)
- HNRNPDL (heterogeneous nuclear ribonucleoprotein D like)
- HNRNPA1 (heterogeneous nuclear ribonucleoprotein A1)
- EEF1A1 (eukaryotic translation elongation factor 1 alpha 1)
- TOP1 (DNA topoisomerase I)
- AHNAK (AHNAK nucleoprotein)
- PPP1R15A (protein phosphatase 1 regulatory subunit 15A)
- UBA6 (ubiquitin like modifier activating enzyme 6)
- SET (SET nuclear proto-oncogene)
- HSPA9 (heat shock protein family A (Hsp70) member 9)
- APLP2 (amyloid beta precursor like protein 2)
- RPL4 (ribosomal protein L4)
- LDHA (lactate dehydrogenase A)
- TSC22D2 (TSC22 domain family member 2)
- PDIA6 (protein disulfide isomerase family A member 6)
- RPL23 (ribosomal protein L23)
- DYRK1A (dual specificity tyrosine phosphorylation regulated kinase 1A)
- DNAJC5 (DnaJ heat shock protein family (Hsp40) member C5)
- MSI2 (musashi RNA binding protein 2)
- CANX (calnexin)
- FXR1 (FMR1 autosomal homolog 1)
- FNDC3B (fibronectin type III domain containing 3B)
- MYL6 (myosin light chain 6)
- RBPJ (recombination signal binding protein for immunoglobulin kappa J region)
- SPTBN1 (spectrin beta, non-erythrocytic 1)
- PKM (pyruvate kinase M1/2)
- ERO1A (endoplasmic reticulum oxidoreductase 1 alpha)
- KDM3A (lysine demethylase 3A)
- RBM39 (RNA binding motif protein 39)
- PDIA3 (protein disulfide isomerase family A member 3)
- VEGFA (vascular endothelial growth factor A)
- ENO2 (enolase 2)
- CCNY (cyclin Y)
- FOSL1 (FOS like 1, AP-1 transcription factor subunit)
- DRAP1 (DR1 associated protein 1)
- SEMA3B (semaphorin 3B)
- PDIA4 (protein disulfide isomerase family A member 4)
- P4HB (prolyl 4-hydroxylase subunit beta)
- MSN (moesin)
- MKI67 (marker of proliferation Ki-67)
- HDGF (heparin binding growth factor)
- HUWE1 (HECT, UBA and WWE domain containing E3 ubiquitin protein ligase 1)
- MAP4K4 (mitogen-activated protein kinase kinase kinase kinase 4)
- SUPT5H (SPT5 homolog, DSIF elongation factor subunit)
- SLC5A3 (solute carrier family 5 member 3)
- EZR (ezrin)
- TRA2B (transformer 2 beta homolog)
- ANP32E (acidic nuclear phosphoprotein 32 family member E)
- IRF6 (interferon regulatory factor 6)
- UBE2C (ubiquitin conjugating enzyme E2 C)
- MXI1 (MAX interactor 1, dimerization protein)
- PSMD11 (proteasome 26S subunit, non-ATPase 11)
- COL6A1 (collagen type VI alpha 1 chain)
- SEMA4B (semaphorin 4B)
- CD109 (CD109 molecule)
- TPX2 (TPX2 microtubule nucleation factor)
- PAPOLA (poly(A) polymerase alpha)
- TOP2B (DNA topoisomerase II beta)
- RPS3 (ribosomal protein S3)
- EEF1G (eukaryotic translation elongation factor 1 gamma)
- HMGN2 (high mobility group nucleosomal binding domain 2)
- EIF4A1 (eukaryotic translation initiation factor 4A1)
- EIF5 (eukaryotic translation initiation factor 5)
- RYBP (RING1 and YY1 binding protein)
- SUCO (SUN domain containing ossification factor)
- WSB1 (WD repeat and SOCS box containing 1)
- SLC2A1 (solute carrier family 2 member 1)
- SEMA7A (semaphorin 7A (JohnMiltonHagen blood group))
- JUN (Jun proto-oncogene, AP-1 transcription factor subunit)
- PAG1 (phosphoprotein membrane anchor with glycosphingolipid microdomains 1)
- TAF15 (TATA-box binding protein associated factor 15)
- HNRNPM (heterogeneous nuclear ribonucleoprotein M)
- ARRDC3 (arrestin domain containing 3)
- HOOK2 (hook microtubule tethering protein 2)
- KTN1 (kinectin 1)
- VIM (vimentin)
- ANLN (anillin, actin binding protein)
- TMA7 (translation machinery associated 7 homolog)

Decreased expression (100):
ITGA2 HSPA5 ACTG1 ALCAM DCBLD2 LPP TPT1 RPL35A ZSWIM6 FN1 TRIO SAMD4A CCND1 EXT1 RALGPS2 ERBIN TXNRD1 EFNA5 GAPDH LMO7 SLC38A1 RPL34 STRN3 KRT7 RPLP1
MAL2 IGF2BP2 CD55 NEDD4L NIPBL NF1 RPS24 S100A10 RASAL2 ZFAND3 ATP1B1 HMGA1 INPP4B CASK EGFR GBE1 SVIL TMSB4X RICTOR SMURF1 TMEM165 MBNL1 CCNI RPL11 YWHAZ
RPLP0 TJP1 VGLL3 JMJD1C PLSCR1 SMAD3 ARIH1 SERPINB1 ATXN1 MACC1 OSMR AFF1 RPL30 RPL8 EDIL3 RPL19 PATJ RPL28 KDM2A TXNIP ITCH ANKRD17 ARHGEF3 SOX4 UBE2E2
TEAD1 RPS21 RPS23 EIF1 PLEKHA5 CYRIB PPP1R12A RBM47 MAML2 RPS13 TPM4 ARF1 NHS MYO1E CDCP1 ANTXR2 ZBTB20 RUNX1 RAB7A TACSTD2 ARHGAP5 SEMA3A NR3C1 MAP4 ABL2
